CPC007 VCAP 24H-wortmannin-10.0
Homo sapiens, Enrichr library LINCS L1000 Chem Pert

Set type: genes differentially expressed after treatment with a drug or compound
Resource: https://clue.io/

Up-regulated or higher (12):
- AOAH (acyloxyacyl hydrolase)
- BMAL1 (basic helix-loop-helix ARNT like 1)
- BRAP (BRCA1 associated protein)
- CMAS (cytidine monophosphate N-acetylneuraminic acid synthetase)
- CPNE6 (copine 6)
- CPOX (coproporphyrinogen oxidase)
- DPT (dermatopontin)
- HUS1 (HUS1 checkpoint clamp component)
- IL12A (interleukin 12A)
- LSM14A (LSM14A mRNA processing body assembly factor)
- NR3C1 (nuclear receptor subfamily 3 group C member 1)
- TAX1BP1 (Tax1 binding protein 1)

Down-regulated or lower (33):
- APAF1 (apoptotic peptidase activating factor 1)
- ARHGDIB (Rho GDP dissociation inhibitor beta)
- ARHGEF10 (Rho guanine nucleotide exchange factor 10)
- ARMC8 (armadillo repeat containing 8)
- ATP5MJ (ATP synthase membrane subunit j)
- ATP8B4 (ATPase phospholipid transporting 8B4 (putative))
- BAD (BCL2 associated agonist of cell death)
- BOP1 (BOP1 ribosomal biogenesis factor)
- CCND2 (cyclin D2)
- CDKL5 (cyclin dependent kinase like 5)
- CEP97 (centrosomal protein 97)
- CHIC2 (cysteine rich hydrophobic domain 2)
- CIAO3 (cytosolic iron-sulfur assembly component 3)
- CNOT4 (CCR4-NOT transcription complex subunit 4)
- COA1 (cytochrome c oxidase assembly factor 1)
- COL5A1 (collagen type V alpha 1 chain)
- DAXX (death domain associated protein)
- DCAKD (dephospho-CoA kinase domain containing)
- DDOST (dolichyl-diphosphooligosaccharide--protein glycosyltransferase non-catalytic subunit)
- DEGS1 (delta 4-desaturase, sphingolipid 1)
- FGFR2 (fibroblast growth factor receptor 2)
- GPATCH3 (G-patch domain containing 3)
- GRK3 (G protein-coupled receptor kinase 3)
- HNRNPC (heterogeneous nuclear ribonucleoprotein C)
- LSR (lipolysis stimulated lipoprotein receptor)
- LYRM1 (LYR motif containing 1)
- MYL9 (myosin light chain 9)
- ODR4 (odr-4 GPCR localization factor homolog)
- OXCT1 (3-oxoacid CoA-transferase 1)
- PSME2 (proteasome activator subunit 2)
- STAT5B (signal transducer and activator of transcription 5B)
- TIMM17B (translocase of inner mitochondrial membrane 17B)
- ZC2HC1C (zinc finger C2HC-type containing 1C)
